# LJP008 HCC515 24H-azacitidine-1.11

Organism: Homo sapiens
Source: Enrichr library LINCS L1000 Chem Pert
Set type: genes differentially expressed after treatment with a drug or compound
Resource: https://clue.io/

Up-regulated or higher (58):
AARS1 ABCA8 ADAMTS1 ADD3 ALCAM ALDH3A1 ASNS ATP8A1 BASP1 CFD CLIC4 CXCL12 DCLK1 DDX3Y DNAJB2 DNAJC12 DSP DYNLT3 EIF1AY EIF4EBP1 EIF5A FCGBP GAP43 GARS1 GRB10
HMOX1 JAG1 KDM5D KLF4 L1TD1 LEPR LMO4 LXN MAN1A1 MARCKS MARS1 MFAP4 MTHFD2 NELL2 NR1H2 NTRK2 PHGDH PLPP3 PRUNE2 PSAT1 PYCR1 RARRES1 RGS4 RPS4Y1 S100A14
S100A7 S100P SCG2 SORBS2 SQSTM1 TLR4 XBP1 XPOT

Down-regulated or lower (26):
ACKR3 ATAD2 BST2 CAPG CFI CPM FOLR1 GBE1 GMPR GRB14 HELLS IL32 MMP12 MPZL2 MT1F PCDH7 PFKFB3 PLAT PLBD1 PLOD2 SPON1 TMEM97 TMSB15A TNFSF10 TNFSF4
TRIM2
